Set: CPC001 PC3 6H-arachidonamide-10.0
Species: Homo sapiens
Database: Enrichr library LINCS L1000 Chem Pert
Set type: genes differentially expressed after treatment with a drug or compound
Resource: https://clue.io/

Up-regulated or higher (37):
- ACOX3 (acyl-CoA oxidase 3, pristanoyl)
- ARID4B (AT-rich interaction domain 4B)
- ATP5PF (ATP synthase peripheral stalk subunit F6)
- ATP6V0E1 (ATPase H+ transporting V0 subunit e1)
- BAIAP3 (BAI1 associated protein 3)
- BRD3OS (BRD3 opposite strand)
- CEP104 (centrosomal protein 104)
- CYP2E1 (cytochrome P450 family 2 subfamily E member 1)
- DNAH3 (dynein axonemal heavy chain 3)
- DYRK1B (dual specificity tyrosine phosphorylation regulated kinase 1B)
- FAM234B (family with sequence similarity 234 member B)
- FGFR4 (fibroblast growth factor receptor 4)
- IGF1R (insulin like growth factor 1 receptor)
- ITGA2 (integrin subunit alpha 2)
- KATNA1 (katanin catalytic subunit A1)
- LSM14A (LSM14A mRNA processing body assembly factor)
- MARS1 (methionyl-tRNA synthetase 1)
- NEU2 (neuraminidase 2)
- NOP14-AS1 (NOP14 antisense RNA 1)
- OR10J1 (olfactory receptor family 10 subfamily J member 1)
- P2RX5 (purinergic receptor P2X 5)
- PARD3 (par-3 family cell polarity regulator)
- PARM1 (prostate androgen-regulated mucin-like protein 1)
- PATJ (PATJ crumbs cell polarity complex component)
- PGM5 (phosphoglucomutase 5)
- PHKA1 (phosphorylase kinase regulatory subunit alpha 1)
- PPP1R14B (protein phosphatase 1 regulatory inhibitor subunit 14B)
- PPP2R5A (protein phosphatase 2 regulatory subunit B'alpha)
- RPA1 (replication protein A1)
- SIGLEC8 (sialic acid binding Ig like lectin 8)
- SPICE1 (spindle and centriole associated protein 1)
- SRCAP (Snf2 related CREBBP activator protein)
- TM4SF1 (transmembrane 4 L six family member 1)
- USP15 (ubiquitin specific peptidase 15)
- WNT7A (Wnt family member 7A)
- WSB2 (WD repeat and SOCS box containing 2)
- ZNF10 (zinc finger protein 10)

Down-regulated or lower (11):
ADGRE5, APEH, ATXN7L1, BCR, C2, CACNB1, CHEK1, GRK3, IGFBP1, IGFBP2, PDIA6
